Gene set: Plk1 Correlate Melanoma Modulations GSE159095 1
Species: Homo sapiens
Database: Enrichr library RNAseq Automatic GEO Signatures Human
Study: GSE159095
Set type: genes differentially expressed between conditions of a GEO RNA-seq study

Up-regulated or higher (250):
SETX, CHTF8, HNRNPM, RUMY2, PRR11, DDX6, AKAP8L, RUMY1, FAM53C, PSME3, POLR3K, DYNLL1, FRYL, NEK2, TFRC, ANLN, CDK1, BUB1B, MCM6, EWSR1, AAK1, RASEF, CENPE, NUSAP1, ASPM,
JPT1, NOL11, HJURP, OGA, HNRNPH1, MCM4, NT5DC2, DOLK, USB1, HACD2, IER5, EIF4G2, ARL6IP1, RRP7A, KIF4A, HNRNPU, BRD2, NSUN2, PLEKHB2, PEG10, ACLY, AMOTL1, CCNB2, SURF4, PLK1,
TJP2, NAA15, NT5C2, SLC1A5, HNRNPAB, ROBO1, CYCS, NOP58, DARS2, WDR43, MEIOSIN, PSMD12, RFWD3, TPX2, CENPF, ZNF207, CHD7, AURKA, SACK1D, CEP78, GLS, UCK2, NCAPD2, PBK, CA8,
NDC80, FABP5, EXO1, SON, EIF3B, SPAG5, TOP1, TRIM25, VCP, SFPQ, RBM12, TACC3, PPP6R3, GRPEL1, QSER1, ZWINT, ARHGAP11A, PPME1, KNL1, ATP2A2, PRMT5, TXNIP, HMGB3, PDK1, NUP98,
EP300, SELENOI, SNRNP40, RACGAP1, EPB41L2, ETNK1, PNO1, KIF20A, STIP1, DBF4, PSMD14, ERCC6L, RAB8A, HSPA4, MARCHF3, ASCC3, ATP13A3, HIPK2, MYO1B, BMS1, UBR3, H2AZ1, KPNA2, CLSPN, CDCA3,
CPSF2, ANGPTL4, DLGAP5, ODC1, NRIP3, MRTO4, TPI1, GPATCH4, LDLR, HYOU1, KIF2C, CDC20, SYNCRIP, PDRG1, CDC6, FAT1, EIF4G1, TXNRD1, POLR2A, HAPSTR1, CHKA, DHX9, ENAH, THBS1, HSPH1,
KIF20B, ID2, BAG3, GINS4, MDC1, PIK3R3, S100B, DIAPH3, NCAPG, UBE2C, EIF4A3, CSE1L, SRSF2, NOP56, SYTL2, HMMR, BUB1, SAGE1, HSPA5, EBNA1BP2, CKS2, SLC3A2, WDR62, BIRC5, DHRS2,
PTPRG, DEPDC1B, CCNA2, CDKN3, FUBP1, MID1, LRRC15, TENM1, LRRC59, NXF1, MCM7, RRM2, NUP188, GAPVD1, FAR1, PGAM1, H3-3B, PKP4, DEPDC1, IGFN1, NCAPD3, MCC, AHCTF1, ANKRD52, CDCA2,
BIRC2, CALR, PSMD1, PRR13, KIF11, RIMKLB, PIMREG, DNAJA1, UTP20, SGO2, UBE2S, FOSL1, CHAF1B, HK2, SORD, CHORDC1, CDK12, ZNF697, COTL1, AP1G1, MKI67, JPT2, SHCBP1, SRSF1, KDM2A,
EDEM1, HSP90AA1, PSRC1, CCNB1, ARHGEF39, FUS, PPIF, TRA2B, TUBA1C, SMC4, PMP2, GLO1, PPP1R10, YWHAG, DHCR24, NUCLEOLIN, CDCA8, GEMIN5, CDC25A, NUF2, MCM10, KIF18A, GPAM, UBASH3B, CKAP5

Down-regulated or lower (250):
A2M, AADACP1, ABCA3, ABCC5, ABHD14B, ABLIM3, ABRAXAS1, AC024560.3, ADAMTSL1, ADCY6, AHSA2P, AKR1A1, AKR1C1, AKR1C3, ALDH1L1, AMIGO2, ANKS1A, ANXA4, APCDD1L, APOBEC3C, APOBEC3F, APOBEC3G, AQP1, ARAP3, ARL4C,
ATP1B1, ATXN3, B4GALT1, BBS2, BHLHE40, BTN3A1, C11orf71, C12orf76, C2orf68, C5orf24, CACNA2D4, CACNG6, CALCOCO1, CAMK2N1, CAMLG, CAVIN2, CCNG1, CD55, CD9, CDKN2B, CEACAM1, CH17-258A22.4, CKLF, CLCN6, COL1A2,
CPA4, CPNE1, CREBRF, CSF2RA, CSGALNACT2, CTDSP2, CUL7, DALRD3, DBNDD2, DDX17, DNAJC18, DUSP4, DYSF, EDIL3, EFHC1, EGFR, EIF2A, EIF4A2, EIF4B, EMP1, F13A1, F2R, FAM167A, FAM167B, FAM218A,
FAM219B, FCGR2A, FHL1, FSD2, FSTL3, GAB2, GBP2, GIMAP2, GMPR2, GNG7, GPR161, GRAMD1B, GSTK1, H6PD, HBP1, HCG27, HNRNPA1P46, IGF2, IMPDH2, ING4, IPO8, ITGA1, ITGA10, ITGB3, ITIH5,
ITPRID2, IVNS1ABP, KCTD7, KHDC1, KHDC4, KIAA0040, KIAA0319L, KLF13, KLF2, KLF6, KLHDC2, KLHL24, LAMC2, LCP1, LETMD1, LRRC75A, LRRK1, LTA4H, LYZ, MILR1, MIMS2, MOSMO, MTHFD2L, NAT14, NBPF1,
NDRG1, NDRG3, NFKBIZ, NIPAL3, NIPSNAP3A, NNMT, NR4A2, NREP, NSUN5P1, NT5E, ORAI3, OSBPL7, PAPPA, PAQR5, PARP6, PCMTD2, PDCD2, PDE4B, PDGFB, PDLIM5, PDPR, PECAM1, PFKFB4, PFN2, PHF10,
PHYKPL, PLAU, PLEKHA2, PLSCR4, PODXL, PPARA, PPFIBP1, PPP1R3E, PRAF2, PTGES, PTPN18, PTPRE, R3HDM2, RASA4, RDM1, RGS5, RHOB, RNPC3, RP11-949J7.8, RPL3, RPL32P3, RPRD1A, RSRP1, S100A4, S100A6,
SCN5A, SERPINA3, SERPINB1, SETD6, SGK1, SH3YL1, SIGLEC15, SIRPB1, SLC12A8, SLC20A1, SLC25A5P1, SLC2A3, SLC35E2B, SLC38A2, SLC5A3, SLC6A15, SMIM26, SMPDL3A, SP1, SPANXA1, SPANXA2, SPG11, SPOCK1, SPRY1, SPRY4,
SPRYD4, ST3GAL1, ST3GAL6, STING1, SUCNR1, SYT11, SYT15, TCFL5, TCTA, TFPI, TGFBI, THRA, TIGD7, TMED4, TMEM116, TMEM80, TMEM87B, TMSB4X, TNFSF15, TNXB, TP53, TPT1, TRERF1, TRIM4, TRIM52,
TSC22D3, TSGA10, TSPYL4, TTC14, TTC17, TTC31, TTC32, TUBA1A, UACA, VAMP2, VAT1L, VCAN, WBP2NL, WIPF1, ZBTB26, ZBTB5, ZCCHC24, ZFC3H1, ZFP62, ZNF185, ZNF33A, ZNF33B, ZNF512, ZNF580, ZNF773
